LJP009 HEPG2 24H-dabrafenib-10
Homo sapiens, Enrichr library LINCS L1000 Chem Pert

Set type: genes differentially expressed after treatment with a drug or compound
Resource: https://clue.io/

Up-regulated or higher (101):
- NREP (neuronal regeneration related protein)
- C1RL (complement C1r subcomponent like)
- PDLIM1 (PDZ and LIM domain 1)
- QDPR (quinoid dihydropteridine reductase)
- NXT2 (nuclear transport factor 2 like export factor 2)
- AKR1C2 (aldo-keto reductase family 1 member C2)
- SLC4A4 (solute carrier family 4 member 4)
- ID2 (inhibitor of DNA binding 2)
- SESN1 (sestrin 1)
- HMGCS1 (3-hydroxy-3-methylglutaryl-CoA synthase 1)
- DEFB1 (defensin beta 1)
- CFI (complement factor I)
- PRKAR2B (protein kinase cAMP-dependent type II regulatory subunit beta)
- CAT (catalase)
- MEIS1 (Meis homeobox 1)
- ALDH8A1 (aldehyde dehydrogenase 8 family member A1)
- SH3YL1 (SH3 and SYLF domain containing 1)
- ADH1B (alcohol dehydrogenase 1B (class I), beta polypeptide)
- HOXA5 (homeobox A5)
- MSRB2 (methionine sulfoxide reductase B2)
- GSTA4 (glutathione S-transferase alpha 4)
- LSS (lanosterol synthase)
- PDZK1 (PDZ domain containing 1)
- FGFR3 (fibroblast growth factor receptor 3)
- HSD17B4 (hydroxysteroid 17-beta dehydrogenase 4)
- MYO10 (myosin X)
- SERPINA1 (serpin family A member 1)
- KCNJ16 (potassium inwardly rectifying channel subfamily J member 16)
- NSDHL (NAD(P) dependent 3-beta-hydroxysteroid dehydrogenase NSDHL)
- SQLE (squalene epoxidase)
- PHGDH (phosphoglycerate dehydrogenase)
- RNASE4 (ribonuclease A family member 4)
- AKR1C3 (aldo-keto reductase family 1 member C3)
- GATM (glycine amidinotransferase)
- NDRG2 (NDRG family member 2)
- ALDH4A1 (aldehyde dehydrogenase 4 family member A1)
- STAT3 (signal transducer and activator of transcription 3)
- NUPR1 (nuclear protein 1, transcriptional regulator)
- C5 (complement C5)
- PDCD4 (programmed cell death 4)
- HP (haptoglobin)
- ACAA1 (acetyl-CoA acyltransferase 1)
- TSKU (tsukushi, small leucine rich proteoglycan)
- FGB (fibrinogen beta chain)
- CYB5A (cytochrome b5 type A)
- PCK2 (phosphoenolpyruvate carboxykinase 2, mitochondrial)
- MOXD1 (monooxygenase DBH like 1)
- OXTR (oxytocin receptor)
- SORBS2 (sorbin and SH3 domain containing 2)
- GPM6B (glycoprotein M6B)
- APOE (apolipoprotein E)
- AKR1C1 (aldo-keto reductase family 1 member C1)
- HMGCS2 (3-hydroxy-3-methylglutaryl-CoA synthase 2)
- CEBPA (CCAAT enhancer binding protein alpha)
- EVL (Enah/Vasp-like)
- GDPD5 (glycerophosphodiester phosphodiesterase domain containing 5)
- C1S (complement C1s)
- SERPINA3 (serpin family A member 3)
- BST2 (bone marrow stromal cell antigen 2)
- BBOX1 (gamma-butyrobetaine hydroxylase 1)
- MPC2 (mitochondrial pyruvate carrier 2)
- SERPINA5 (serpin family A member 5)
- PTX3 (pentraxin 3)
- AUTS2 (activator of transcription and developmental regulator AUTS2)
- ADGRG1 (adhesion G protein-coupled receptor G1)
- ATP6V0E2 (ATPase H+ transporting V0 subunit e2)
- SLC7A7 (solute carrier family 7 member 7)
- NRCAM (neuronal cell adhesion molecule)
- FGG (fibrinogen gamma chain)
- LPL (lipoprotein lipase)
- RGS1 (regulator of G protein signaling 1)
- GLUL (glutamate-ammonia ligase)
- PTGS1 (prostaglandin-endoperoxide synthase 1)
- TBX2 (T-box transcription factor 2)
- POR (cytochrome p450 oxidoreductase)
- ALAD (aminolevulinate dehydratase)
- CCL5 (C-C motif chemokine ligand 5)
- PHYH (phytanoyl-CoA 2-hydroxylase)
- APOC1 (apolipoprotein C1)
- GSTA1 (glutathione S-transferase alpha 1)
- TPD52L1 (TPD52 like 1)
- VAT1 (vesicle amine transport 1)
- CETN2 (centrin 2)
- RAB4A (RAB4A, member RAS oncogene family)
- LIMCH1 (LIM and calponin homology domains 1)
- CFB (complement factor B)
- AGT (angiotensinogen)
- HMOX1 (heme oxygenase 1)
- WWOX (WW domain containing oxidoreductase)
- DDIT4 (DNA damage inducible transcript 4)
- MINDY1 (MINDY lysine 48 deubiquitinase 1)
- ALDH6A1 (aldehyde dehydrogenase 6 family member A1)
- HSDL2 (hydroxysteroid dehydrogenase like 2)
- PIK3R1 (phosphoinositide-3-kinase regulatory subunit 1)
- UGT2B28 (UDP glucuronosyltransferase family 2 member B28)
- CCDC92 (coiled-coil domain containing 92)
- ERBB2 (erb-b2 receptor tyrosine kinase 2)
- TMEM47 (transmembrane protein 47)
- ACSL1 (acyl-CoA synthetase long chain family member 1)
- DDX3Y (DEAD-box helicase 3 Y-linked)
- CES1 (carboxylesterase 1)

Down-regulated or lower (95):
- ADORA2B (adenosine A2b receptor)
- AKAP12 (A-kinase anchoring protein 12)
- ANXA1 (annexin A1)
- AREG (amphiregulin)
- ARG2 (arginase 2)
- CCL20 (C-C motif chemokine ligand 20)
- CCN1 (cellular communication network factor 1)
- CCN2 (cellular communication network factor 2)
- CD55 (CD55 molecule (Cromer blood group))
- CD9 (CD9 molecule)
- CDC20 (cell division cycle 20)
- CEACAM1 (CEA cell adhesion molecule 1)
- CEMIP (cell migration inducing hyaluronidase 1)
- COL11A1 (collagen type XI alpha 1 chain)
- COL3A1 (collagen type III alpha 1 chain)
- COL6A3 (collagen type VI alpha 3 chain)
- CPE (carboxypeptidase E)
- CXCL8 (C-X-C motif chemokine ligand 8)
- DHRS2 (dehydrogenase/reductase 2)
- DUSP5 (dual specificity phosphatase 5)
- DUSP6 (dual specificity phosphatase 6)
- ELK3 (ETS transcription factor ELK3)
- EREG (epiregulin)
- ETS2 (ETS proto-oncogene 2, transcription factor)
- F2RL1 (F2R like trypsin receptor 1)
- FHL2 (four and a half LIM domains 2)
- FOSL1 (FOS like 1, AP-1 transcription factor subunit)
- GLRX (glutaredoxin)
- HES1 (hes family bHLH transcription factor 1)
- HK2 (hexokinase 2)
- HOPX (HOP homeobox)
- HSPA8 (heat shock protein family A (Hsp70) member 8)
- HTRA1 (HtrA serine peptidase 1)
- ICAM1 (intercellular adhesion molecule 1)
- IER3 (immediate early response 3)
- IGHM (immunoglobulin heavy constant mu)
- IGKV4-1 (immunoglobulin kappa variable 4-1)
- INPP1 (inositol polyphosphate-1-phosphatase)
- ITPR1 (inositol 1,4,5-trisphosphate receptor type 1)
- JAG1 (jagged canonical Notch ligand 1)
- KRT18 (keratin 18)
- KRT23 (keratin 23)
- KRT8 (keratin 8)
- LGALS3 (galectin 3)
- LIF (LIF interleukin 6 family cytokine)
- MAFF (MAF bZIP transcription factor F)
- MAGEA3 (MAGE family member A3)
- MAP2K3 (mitogen-activated protein kinase kinase 3)
- MMP9 (matrix metallopeptidase 9)
- MUC2 (mucin 2, oligomeric mucus/gel-forming)
- NBL1 (NBL1, DAN family BMP antagonist)
- NELL2 (neural EGFL like 2)
- PAK1IP1 (PAK1 interacting protein 1)
- PAWR (pro-apoptotic WT1 regulator)
- PDLIM5 (PDZ and LIM domain 5)
- PHLDA1 (pleckstrin homology like domain family A member 1)
- PHLDA2 (pleckstrin homology like domain family A member 2)
- PLAC8 (placenta associated 8)
- PLAU (plasminogen activator, urokinase)
- PNO1 (partner of NOB1 homolog)
- PSMG1 (proteasome assembly chaperone 1)
- RRM2 (ribonucleotide reductase regulatory subunit M2)
- SELENOP (selenoprotein P)
- SERPINB1 (serpin family B member 1)
- SERPINE1 (serpin family E member 1)
- SHC1 (SHC adaptor protein 1)
- SINHCAF (SIN3-HDAC complex associated factor)
- SLC16A3 (solute carrier family 16 member 3)
- SLC20A1 (solute carrier family 20 member 1)
- SLC2A1 (solute carrier family 2 member 1)
- SLC2A3 (solute carrier family 2 member 3)
- SLC35F2 (solute carrier family 35 member F2)
- SLC5A3 (solute carrier family 5 member 3)
- SLCO4A1 (solute carrier organic anion transporter family member 4A1)
- SPARCL1 (SPARC like 1)
- SPRY1 (sprouty RTK signaling antagonist 1)
- SPRY4 (sprouty RTK signaling antagonist 4)
- SPTAN1 (spectrin alpha, non-erythrocytic 1)
- SPTBN1 (spectrin beta, non-erythrocytic 1)
- SQOR (sulfide quinone oxidoreductase)
- STEAP1 (STEAP family member 1)
- TFF3 (trefoil factor 3)
- TFPI (tissue factor pathway inhibitor)
- TFRC (transferrin receptor)
- TGFBRAP1 (transforming growth factor beta receptor associated protein 1)
- THBS2 (thrombospondin 2)
- THY1 (Thy-1 cell surface antigen)
- TLCD3A (TLC domain containing 3A)
- TM4SF1 (transmembrane 4 L six family member 1)
- TMEM158 (transmembrane protein 158)
- TNNT1 (troponin T1, slow skeletal type)
- TXNDC9 (thioredoxin domain containing 9)
- UPP1 (uridine phosphorylase 1)
- WT1 (WT1 transcription factor)
- XIST (X inactive specific transcript)
